# Larotrectinib sulfate_HCT15

Organism: Homo sapiens
Source: Harmonizome dataset Tahoe Therapeutics Tahoe 100M Perturbation Atlas
Set type: drug perturbation
Association: gene-drug perturbation associations by differential expression of gene following drug perturbation
Measurement: gene expression by RNA-seq

Larotrectinib sulfate perturbation in HCT15 cell line (Tahoe Therapeutics)

Increased expression (100):
GBE1, MYH9, SLC2A3, FHIT, HNRNPA2B1, IMMP2L, DSCAM, WWOX, RPS3, HSP90B1, PRELID2, RAD51B, NPM1, EIF4G2, APLP2, RPS6, ANKRD12, PLOD2, EEF1A1, PPP1R15A, RPS8, TBC1D22A, RBM39, AHNAK, ITGA2,
ATXN1, AGAP1, RUNX1, HNRNPA1, NEBL, MED13L, ASPH, MYCBP2, EZR, YEATS2, BNIP3L, TMTC2, SMYD3, ZNF292, RPS2, KTN1, DYNC1H1, RB1CC1, RPS12, RPL26, TJP1, TRIO, HELZ, RPL14, HIVEP2,
PCBP2, CTNNB1, SERINC1, KMT2C, BBX, GOLGB1, RALGAPA2, RSRC2, NUMA1, H1-4, BHLHE40, FHIP1A, SPTAN1, SBF2, SET, RPL3, EIF3A, HSPA8, OGA, STAT1, KIAA1217, CRIM1, MYL6, BRD2, EIF4B,
PLEC, KDM4B, VPS13C, PDIA6, NEDD4L, CCNG2, FNIP1, CHD8, NCKAP1, UTRN, DOCK5, RPL13A, RPL4, TPR, HSPA5, ANKRD36, DIAPH1, GIGYF2, SPTBN1, WDFY3, CTNNA1, AFDN, EXOC6B, PNN, RPL37A

Decreased expression (100):
- P4HB (prolyl 4-hydroxylase subunit beta)
- NDRG1 (N-myc downstream regulated 1)
- SCD (stearoyl-CoA desaturase)
- GAPDH (glyceraldehyde-3-phosphate dehydrogenase)
- PHLDA1 (pleckstrin homology like domain family A member 1)
- TMSB10 (thymosin beta 10)
- HSP90AA1 (heat shock protein 90 alpha family class A member 1)
- ZCCHC7 (zinc finger CCHC-type containing 7)
- PKM (pyruvate kinase M1/2)
- PTMA (prothymosin alpha)
- SERINC5 (serine incorporator 5)
- RBPJ (recombination signal binding protein for immunoglobulin kappa J region)
- TOP2A (DNA topoisomerase II alpha)
- SCFD2 (sec1 family domain containing 2)
- ARF4 (ARF GTPase 4)
- DLG1 (discs large MAGUK scaffold protein 1)
- LMAN1 (lectin, mannose binding 1)
- FDPS (farnesyl diphosphate synthase)
- ENO1 (enolase 1)
- HMGA1 (high mobility group AT-hook 1)
- MKLN1 (muskelin 1)
- SPDYA (speedy/RINGO cell cycle regulator family member A)
- CNOT2 (CCR4-NOT transcription complex subunit 2)
- WASF2 (WASP family member 2)
- MBNL1 (muscleblind like splicing regulator 1)
- ARF1 (ARF GTPase 1)
- MKI67 (marker of proliferation Ki-67)
- KPNB1 (karyopherin subunit beta 1)
- FTH1 (ferritin heavy chain 1)
- NF1 (neurofibromin 1)
- WSB1 (WD repeat and SOCS box containing 1)
- RBM47 (RNA binding motif protein 47)
- SLC25A37 (solute carrier family 25 member 37)
- BIRC6 (baculoviral IAP repeat containing 6)
- TUBA1B (tubulin alpha 1b)
- FTL (ferritin light chain)
- NUCKS1 (nuclear casein kinase and cyclin dependent kinase substrate 1)
- S100A6 (S100 calcium binding protein A6)
- UFM1 (ubiquitin fold modifier 1)
- ARL6IP1 (ARL6 interacting reticulophagy regulator 1)
- EHBP1 (EH domain binding protein 1)
- ANKRD17 (ankyrin repeat domain 17)
- MGAT5 (alpha-1,6-mannosylglycoprotein 6-beta-N-acetylglucosaminyltransferase)
- LOC112694756 (uncharaterized LOC112694756)
- SEC31A (SEC31 homolog A, COPII component)
- PDXDC1 (pyridoxal dependent decarboxylase domain containing 1)
- SMC4 (structural maintenance of chromosomes 4)
- INSIG1 (insulin induced gene 1)
- BLZF1 (basic leucine zipper nuclear factor 1)
- TMEM123 (transmembrane protein 123)
- ENO2 (enolase 2)
- SRP54 (signal recognition particle 54)
- CLOCK (clock circadian regulator)
- GLG1 (golgi glycoprotein 1)
- NFAT5 (nuclear factor of activated T cells 5)
- GNPDA1 (glucosamine-6-phosphate deaminase 1)
- TPT1 (tumor protein, translationally-controlled 1)
- ASPM (assembly factor for spindle microtubules)
- SLC38A2 (solute carrier family 38 member 2)
- HSPD1 (heat shock protein family D (Hsp60) member 1)
- BPTF (bromodomain PHD finger transcription factor)
- SEC24A (SEC24 homolog A, COPII component)
- TUBB (tubulin beta class I)
- EREG (epiregulin)
- VDAC1 (voltage dependent anion channel 1)
- LRPPRC (leucine rich pentatricopeptide repeat containing)
- KRT19 (keratin 19)
- HDLBP (high density lipoprotein binding protein)
- IARS1 (isoleucyl-tRNA synthetase 1)
- DIP2B (DIP2 acetate--CoA ligase B (putative))
- ZNF207 (zinc finger protein 207)
- CCNI (cyclin I)
- NFIA (nuclear factor I A)
- SBNO1 (strawberry notch homolog 1)
- OSBP (oxysterol binding protein)
- ABLIM1 (actin binding LIM protein 1)
- CCND1 (cyclin D1)
- R3HDM1 (R3H domain containing 1)
- DOCK6 (dedicator of cytokinesis 6)
- N4BP2L2 (NEDD4 binding protein 2 like 2)
- PIBF1 (progesterone immunomodulatory binding factor 1)
- HSP90AB1 (heat shock protein 90 alpha family class B member 1)
- RPS24 (ribosomal protein S24)
- RALGPS2 (Ral GEF with PH domain and SH3 binding motif 2)
- ITGB4 (integrin subunit beta 4)
- SRRM2 (serine/arginine repetitive matrix 2)
- COPB2 (coat protein complex I subunit beta 2)
- NOP58 (NOP58 ribonucleoprotein)
- MBD5 (methyl-CpG binding domain protein 5)
- MON2 (MON2 regulator of endosome-to-Golgi trafficking)
- ACACA (acetyl-CoA carboxylase alpha)
- DCAF7 (DDB1 and CUL4 associated factor 7)
- ADGRE5 (adhesion G protein-coupled receptor E5)
- REV3L (REV3 like, DNA directed polymerase zeta catalytic subunit)
- LRBA (LPS responsive beige-like anchor protein)
- TKT (transketolase)
- UBAP2 (ubiquitin associated protein 2)
- RBM25 (RNA binding motif protein 25)
- LTN1 (listerin E3 ubiquitin protein ligase 1)
- TFRC (transferrin receptor)
